Set: CPC003 VCAP 6H-testosterone propionate-10.0
Species: Homo sapiens
Database: Enrichr library LINCS L1000 Chem Pert
Set type: genes differentially expressed after treatment with a drug or compound
Resource: https://clue.io/

Up-regulated or higher (21):
APOC1, ATP2A3, AURKA, BTD, C5, CCDC144A, CD84, CLCN7, CYLD, DSG2, DTNA, HAVCR1, ITGA2B, NAXD, NPRL3, PDE4A, PTK2B, SOX11, ZWINT, ZXDB, ZXDC

Down-regulated or lower (23):
ASGR2 CXCR1 UTP25 STXBP1 AKT1 ARL4A NOSIP KIF18B CRISP3 ASS1 NPR2 RBM6 WASHC3 ARHGAP15 CHMP6 CD53 COPB2 ARMC1 EPB41L1 BRCA2 ACRV1 APOOL CPNE6
